Organism: Homo sapiens
Source: Harmonizome dataset LINCS L1000 CMAP CRISPR Knockout Consensus Signatures
Set type: gene perturbation
Association: gene-gene associations by differential expression of gene A following perturbation of gene B
Measurement: gene expression by L1000 assay

Increased expression (250):
TFF1, WDR7, XPO7, CCL19, LYZ, MAP7, CDC20, HOPX, SERPINB5, TFF3, ANPEP, CXCL9, TFPI, CDH1, HS2ST1, FCGBP, RPS4Y1, RTN1, BCHE, CSTA, LSM5, ID1, NEAT1, TXNL4A, LDOC1,
CHI3L1, CCNA2, SERPINA1, PCP4, FGL1, C4BPA, ACAT2, GMDS, PXMP2, CCL21, SNRPD1, APOH, PROM1, DYNLL1, RAD23B, ALB, TSPAN13, SLC27A2, ALDH1A1, FERMT1, SLC20A1, PDE10A, GZMB, HYAL1, DIO1,
MACROH2A1, HSD17B2, ESR1, PON3, CPT1A, SH3BGRL3, ANXA10, GNG10, SCAND1, VPS4B, PRSS3, AOX1, EPCAM, LEPR, PHACTR2, AHR, SKIC2, EFHD2, UCHL3, CD8A, MARCKSL1, AOPEP, PLEK2, CLEC7A, DDAH1,
GPX2, POLR2I, CSK, CD93, RNPS1, FGL2, RFTN1, LGALS4, ENPP1, SLIT2, PTGS2, PTGER4, MT1H, PDLIM3, TXNL1, HDAC1, RDH11, STEAP1, GLOD4, UGT2B4, TNS3, RAPSN, SLC39A8, GCH1, TESC,
PRF1, TGFBI, RNF138, CPS1, CNOT7, VNN1, RAP1GAP2, MT1G, PDLIM2, CD40, ADGRG6, TEX10, PON1, GNG11, CCR2, ABHD2, ADAMTSL3, FYB1, TM4SF4, DNAJC12, GCLM, HAMP, COX17, TMEM158, SLC43A3,
PTPN3, PSD3, ABCB1, UGT2B15, MMP9, NDC80, CTSZ, EOGT, ACAA1, ABAT, GZMK, LY75, ID2, MPC1, S100A8, SPIB, MT1HL1, MUC1, PROCR, AMBP, U2AF1, HCLS1, MBD2, PTER, SIVA1,
LONP2, AURKAIP1, WTAP, DUSP3, DPM3, SLC1A1, FBXO21, MT1F, IGFBP1, ARHGEF10, CD14, PLA2G2A, CMTM6, VEGFC, PHF10, PDK4, ATP2A3, PBK, FN1, AHSG, HOXC6, ODC1, ANGPT1, FADS1, LCK,
SETBP1, SDC2, AKR1C3, SLC22A1, ITGBL1, AKR1A1, RAB14, RPS6KA3, GNMT, SLC27A5, SPHK1, MAGEA3, F2RL1, C5, CLIC2, KYNU, MRPL20, C1RL, TPD52L1, FGA, IRAK1, C4BPB, IGSF6, THAP12, PLN,
DUSP6, TMEM176B, APMAP, IRS1, KIF14, PKIA, APOF, KCNJ15, MARCO, FBP1, JUP, TCF7, CD1E, NANS, ZWINT, PPP4R1, MELK, LIPG, SLC39A6, CYP4F3, HGF, MYO1F, ABCD3, GULP1, APOA2,
GZMH, GRHL2, EPB41L4B, HSD17B6, FA2H, GSTM3, TRMT11, SYNE3, FCER1A, IRAK3, AP2S1, CYTH1, MAOA, SLC38A1, CRP, NOAZFP, ADSL, HHEX, CKS2, UBE2S, TACC3, RAB32, ADGRG2, TIMM13, EIF3B

Decreased expression (250):
TNFSF10 IFI44L IFIT1 IFI27 IFI6 MX1 MDK IFITM1 SIRT3 BHLHE41 ZNF395 OAS1 S100A7 HERC5 OAS2 GRB7 IFIT3 DLK1 RGCC BMP4 RBM34 BAMBI LGALS3BP DEFB1 HILPDA
CRABP2 RTN2 GPRC5A ISG15 CXCL8 IFI16 RNF167 CTSG PDZD2 DAXX XIC GPRC5B H2AC6 RSAD2 LITAF ADM APOD SCD NIBAN1 IFI44 SPON1 DOK5 MBOAT7 GPM6A UCHL1
HSPA12A TNNT1 PLK2 AQP3 JCHAIN DNAJB9 CNN3 TUBB2A SPATS2L BST2 SNAP25 USP18 LAPTM4B LRIG1 ANXA1 HERC6 CD74 TPBG TPD52 RNASE1 OXA1L AKAP12 PRKAR2B OAS3 IFIT2
PGGHG CARMIL1 PADI2 MXI1 CEACAM6 RCAN1 TRIP6 PDZK1IP1 LCN2 RRAGD COG7 CCNG1 HSPA2 SLC2A3 EFHD1 TRIM22 GSDME PLAT IER5 OPTN ERBB4 PRAME CAMK2N1 RTP4 NEFH
SERPINB2 MUC16 KRT23 MYO1C LYPD1 FIS1 SERPINB8 YPEL5 FOXC1 IFIH1 SLC1A3 EIF5A LHFPL6 IFI35 SSPN XAF1 GJA1 KLK6 ABLIM1 TAF1D TCEAL9 IRF7 C14orf132 TMEM35A DIRAS2
CHD7 CLC PPP2R3A AOC1 ATF3 H2BC5 HOXB2 ELOVL5 INHBB RALB NES TNIK PLTP EMC2 CNTN1 HLA-B CST7 DEFB4A KIFAP3 ACE2 PNMA2 KAZN HLA-DRA TKTL1 ASPH
COL5A2 SOX13 DRC9 MS4A3 CREB3L2 GPX1 CD59 CLDN10 DNMT3B SRC OASL CX3CL1 PLIN2 CAST SLC1A4 ST6GAL1 ATP2B4 GAD1 SIRAL2 BBOX1 SLC2A5 FBLN1 CKAP4 ZNF652 TLK2
ATF4 CFB RIGI FEM1C CELSR1 MEIS1 ATP1A2 GRAMD2B MX2 SCGB2A2 CITED2 PABPC4 GPC4 CLIC5 DNAJC6 STAT3 IRX5 IRF9 ANK2 CPA4 GRIA2 PEG3 AK4 SLC16A1 TRIM38
SYNM SEPTIN10 FABP3 RRAGA SLC16A4 SMC6 MSX1 SPOCK1 GNG7 HPSE C1QTNF3 CANX KCNS3 FAM30A HOXC10 PLP1 PPP1R15A PSG5 ARID5B STOM NRN1 KCNJ16 DDIT4 CD48 TFAP2C
CASP10 WASHC4 PI3 SCGB1D2 PTN RRS1 COL15A1 WNT5A ITGA3 CHMP5 RNASE3 S100B INAVA CEL ZBTB18 STXBP6 LOXL2 SYT1 TAC1 HSPA8 ALDH5A1 KLK10 ATP6V1D LAMP3 SH3GL3

Gene list: HAVCR1
hepatitis A virus cellular receptor 1. The protein encoded by this gene is a membrane receptor for both human hepatitis A virus (HHAV) and TIMD4. The encoded protein may be involved in the moderation of asthma and allergic diseases. The reference genome represents an allele that retains a MTTVP amino acid segment that confers protection against atopy in HHAV seropositive individuals. Alternative splicing of this gene results in multiple transcript variants. Related pseudogenes have been identified on chromosomes 4, 12 and 19. [provided by RefSeq, Apr 2015] (NCBI Entrez Gene Database, 26762)
Link: https://ncbi.nlm.nih.gov/gene/26762
